# GSE179880_10_v_3_e2f4_mouse

Organism: Mus musculus (genes given as human orthologs)
Source: Harmonizome dataset RummaGEO Gene Perturbation Signatures
Set type: gene perturbation
Association: gene-gene perturbation associations by differential expression of genes across RNA-seq samples from NCBI GEO
Measurement: gene expression by RNA-seq

e2f4 nt mrna strain c57bl/6 / skin fibroblast knockdown control vs atf3 sh6 mrna strain c57bl/6 / skin fibroblast knockdown shrna (RummaGEO, )

Increased expression (1084):
ABCG1, ABHD12, ACD, ACOT13, ACOT9, ACOX1, ACP1, ACSL1, ACSL4, ACTC1, ACTR10, ACTR2, ACTR3, ACVR1B, ADH5, ADORA2B, ADSS2, AEBP2, AFF1, AGPAT5, AHCTF1, AHCYL2, AKT3, ALG5, ALKBH5,
ALS2, AMACR, ANKRD13C, ANKRD52, ANXA5, AP1G1, AP1M1, AP2B1, APCDD1, APMAP, ARFGEF2, ARID4A, ARL2BP, ARL6IP1, ARL8A, ARPC1A, ARPC2, ARPC5, ASAH1, ASB4, ASTE1, ATE1, ATG101, ATG12, ATG14,
ATG2B, ATG7, ATP10A, ATP13A3, ATP13A4, ATP2C1, ATP5MG, ATP5PD, ATP6AP2, ATP6V0B, ATP6V0C, ATP6V0D1, ATP6V0E2, ATP6V1A, ATP6V1B2, ATP6V1C1, ATP6V1D, ATP6V1E1, ATP6V1H, ATXN1L, ATXN3, ATXN7, B2M, BAG3, BAP1,
BCAR3, BCL7A, BCORL1, BDH1, BDP1, BEND7, BHLHE41, BIVM, BLCAP, BLMH, BLOC1S1, BMAL1, BNIP2, BRAT1, BRD2, BRD7, BRI3, BRINP1, BRMS1, BROX, BRWD3, BSDC1, BTC, BTG2, BZW1,
C10orf88, C11orf58, C1QTNF6, C5orf15, C9orf40, CAMLG, CAMSAP1, CAND1, CASP6, CBARP, CBFB, CCDC117, CCDC59, CCDC77, CCDC86, CCDC92, CCDC93, CCT4, CCT8, CD151, CD40, CD63, CDC25A, CDH10, CDH5,
CDIP1, CDK7, CDK8, CDKL2, CDKN1A, CDS1, CDS2, CELF1, CEP104, CEP76, CERS5, CERT1, CFAP410, CFL2, CGAS, CHD7, CHMP1B, CHRDL2, CHRNB1, CHST14, CHSY1, CIAO1, CIAO3, CIPC, CISD1,
CLDN12, CLDND1, CLGN, CLN5, CLPTM1, CLTA, CMC1, CMTM3, CMTM6, CNPPD1, COG8, COMTD1, COPS5, COPS8, COQ10B, COX6A1, CRABP1, CRAMP1, CREB3, CREG1, CRKL, CRLF3, CRMP1, CRNKL1, CRY1,
CSNK2B, CSRNP2, CSTB, CTNNB1, CTNS, CTSB, CTSD, CTSK, CUTA, CWC15, CWC27, CXCR5, CYB5A, CYP4V2, CYSTM1, CYTH1, DAAM1, DACH1, DAZAP2, DCAF10, DCAF13, DCBLD1, DCP1A, DDI2, DDX10,
DDX18, DDX19B, DDX24, DDX31, DEGS1, DENR, DFFB, DGKH, DHCR24, DIAPH1, DICER1, DIP2B, DIPK1A, DIS3L2, DMXL2, DNAJA2, DNAJB12, DNAJB6, DNAJB9, DNAJC16, DNAJC2, DNAJC5, DNAJC7, DNASE2, DNTTIP2,
DOCK5, DOK5, DOT1L, DPP7, DPYSL4, DRAM2, DRG1, DSTN, DSTYK, DUSP3, DYNLT4, DYRK3, E2F3, ECHS1, EDN1, EED, EIF1B, EIF2A, EIF2B3, EIF2S1, EIF3D, EIF3J, EIF3M, EIF4E3, EIF4EBP2,
EIF5B, ELF2, ELOC, ELOVL4, EMC1, EMC10, EMC6, ENDOD1, ENTPD6, ENTREP1, EOGT, ERAP1, ERLIN1, ERMP1, ESYT2, ETV6, EXOC6, EXOSC9, EXT2, FAM174B, FAM219A, FAM237B, FAM32A, FAM50A, FAM53A,
FAM76A, FAM8A1, FANCC, FBXL2, FBXO30, FBXO33, FBXO9, FBXW7, FCF1, FERMT2, FGD6, FGFR1, FGFRL1, FGL2, FH, FKBP3, FKTN, FLCN, FLT4, FLVCR1, FMN2, FMO2, FMO3, FN1, FNIP2,
FRG1, FRMD8, FRRS1, FSD1, FUCA2, FUT4, FXR1, G3BP2, GABARAPL1, GALC, GALM, GALNT7, GAP43, GAREM2, GARRE1, GBA1, GCLC, GCLM, GCNT2, GEMIN4, GFRA1, GGA2, GIT2, GK5, GLA,
GLB1, GLIPR1, GLMP, GLRX, GLRX3, GMFB, GNAI3, GNB1, GNG11, GNL2, GNL3, GNPAT, GNPDA1, GNS, GOPC, GPATCH1, GPD1L, GPD2, GPKOW, GPNMB, GPR107, GPR149, GPR50, GREM2, GRN,
GRPEL2, GSPT1, GSR, GSS, GTF2B, GTF2E1, GTF2E2, GTF2H1, GTF2H3, GTSE1, GXYLT1, H2AC25, H3C1, HACD3, HAGH, HAP1, HERC3, HEXA, HEXB, HEXIM1, HILPDA, HIRA, HMGA2, HOMER1, HOXA10,
HOXC10, HOXC11, HOXD13, HPRT1, HS1BP3, HS2ST1, HSD17B12, HSD17B4, HSD17B7, HSDL2, HSP90AA1, HSPA4, HSPA8, HSPE1, HTR1B, HTR2A, IARS2, ICA1L, IER3IP1, IFI30, IFRD1, IFT20, IGF2BP1, IGF2BP2, IGF2R,
IGSF11, IGSF9B, IL1RAP, IL33R, ILF2, ILK, IMMT, IMPACT, INAFM2, INTS14, INTS2, IPO7, IPPK, IRGQ, ISG20L2, IST1, ITGA4, ITGA9, ITGB1, ITGB1BP1, ITPKA, ITSN2, JAM3, KATNBL1, KBTBD2,
KCNG1, KCTD20, KCTD21, KDELR3, KDR, KDSR, KIAA1191, KIF2A, KIF3B, KIF3C, KIF5C, KLF6, KLF7, KLHDC2, KLHL42, KMT5A, KPNA1, KRT20, KTN1, L3MBTL2, LACTB, LAMB1, LAMP1, LARP4, LAS1L,
LDHB, LEMD3, LHFPL2, LIG3, LIN28B, LIN7C, LMBR1L, LMBRD1, LMLN, LPCAT1, LPGAT1, LPP, LRATD2, LRIG1, LRP12, LRPPRC, LRRC15, LRRC27, LRRC41, LRRC61, LSM11, LSM3, LTAP1, LUC7L, LZIC,
M6PR, MAD2L1BP, MAGOHB, MAGT1, MAN1B1, MANBA, MAOA, MAP2K4, MAP3K15, MAP3K4, MAP4K4, MAPK1, MAPK14, MAPKAPK2, MAPKAPK5, MAPRE1, MARCHF5, MARCHF8, MBOAT2, MCIDAS, MCOLN1, MDM2, MEAK7, MED17, MED29,
MED6, MED9, METTL1, METTL13, METTL6, MFAP3, MFSD1, MFSD11, MGAT4B, MIGA1, MKRN1, MKX, MLXIPL, MMP10, MMP13, MMP14, MMP9, MORF4L2, MPHOSPH8, MREG, MRGPRE, MRI1, MROH1, MRPL16, MRPL39,
MRPL44, MRPL45, MRPL50, MRPL58, MRPS18B, MRPS2, MRPS22, MRPS23, MRPS30, MRRF, MRS2, MS4A10, MTAP, MTCH2, MTFR1, MTMR12, MTNR1B, MTPN, MTREX, MTUS1, MUC3A, MXD1, MYBL1, NAA25, NAA30,
NABP1, NAGPA, NAP1L2, NAPA, NATD1, NBR1, NCEH1, NCKIPSD, NCSTN, NDFIP2, NDN, NDUFA11, NDUFAB1, NDUFAF1, NDUFS3, NDUFS4, NDUFV2, NECAP1, NEFM, NEIL2, NEK6, NELFA, NEMP1, NEURL1, NEXN,
NFKB1, NHLRC3, NKAIN1, NKX6-2, NLK, NLN, NMD3, NMT1, NMU, NNAT, NOC4L, NOCT, NOL10, NOL8, NOM1, NOP14, NPC1, NPFFR2, NPLOC4, NPTX2, NRDC, NSA2, NSMCE2, NT5DC3, NUFIP1,
NUFIP2, NUP133, NUP50, NUP62CL, NUP88, OBI1, ODF2, OGDHL, OGFOD1, OLR1, ORC6, OSBP, OSER1, OSGIN2, OSTM1, OTUD4, P2RX4, PACC1, PAK1IP1, PAK2, PARVB, PCGF6, PCSK5, PCYOX1, PCYT1A,
PDE12, PDE4D, PDGFC, PDIA5, PDLIM5, PEDS1, PEG10, PELI1, PEX26, PFDN4, PFKFB2, PFN2, PGF, PHAX, PHF12, PHF8, PHLPP2, PI4K2B, PICALM, PIERCE1, PIGL, PIGM, PIGQ, PIGW, PINX1,
PIP4K2B, PITRM1, PLA2G7, PLAA, PLCXD2, PLEKHA1, PLEKHA8, PLEKHB2, PLEKHF2, PLEKHH1, PLIN2, PLPBP, PMAIP1, PNN, PNO1, PNPLA2, POLDIP3, POLR1F, POLR2G, POLR3A, POM121C, POP4, PPAT, PPM1D, PPM1H,
PPP1R10, PPP2CB, PPP2R2D, PPP4R2, PPP6C, PPT2, PRDX1, PRIM2, PRKAA2, PRKAB2, PRKCZ, PRKX, PRPF4, PRPF6, PRPSAP1, PRXL2A, PSAP, PSMA2, PSMA6, PSMB2, PSMC4, PSMC6, PSMD1, PSMD12, PSMD14,
PSMD8, PSME3, PSME4, PSMF1, PSMG3, PTGES3, PTP4A1, PTPN2, PTPRZ1, PTTG1IP, PUM3, PURB, PURG, PWP1, PXDN, QRICH2, QSOX2, RAB11A, RAB12, RAB4A, RAB5IF, RAB7A, RABL6, RAD17, RALB,
RALBP1, RAP2B, RARS1, RASA2, RBBP7, RBM3, RBM38, RBMS1, RBX1, RCAN3, RCE1, RCOR1, RDH10, RDH11, RER1, RETREG1, RETREG2, RETREG3, RETSAT, RFXAP, RGS7BP, RIMKLA, RLIM, RMC1, RNASEK,
RNF114, RNF128, RNF130, RNF141, RNF149, RNF181, RNF34, RNF4, RNH1, RNMT, RNPS1, RPAP2, RPF1, RPIA, RPL10, RPL27, RPS27A, RRAGC, RRN3, RSL24D1, RTF1, RUFY2, RUNX3, SACK1H, SAP30,
SC5D, SCARB2, SCCPDH, SDAD1, SDCBP, SDE2, SDHB, SDK1, SEC14L2, SEC23B, SELENOK, SEMA3E, SEMA6A, SEMA7A, SENP2, SENP5, SEPHS2, SEPTIN3, SF3A3, SFMBT1, SFXN3, SGF29, SGPL1, SH3BGRL2, SH3YL1,
SIDT2, SIRAL1, SIRAL2, SKIC8, SKIL, SKP1, SLAIN1, SLC12A7, SLC18A1, SLC19A2, SLC20A1, SLC25A30, SLC25A44, SLC26A1, SLC26A11, SLC27A4, SLC2A3, SLC30A1, SLC31A2, SLC35A3, SLC35C1, SLC35D1, SLC35G1, SLC35H1, SLC39A6,
SLC41A2, SLC45A4, SLC4A7, SLC61A1, SLC66A1, SLC6A8, SLC71A1, SLC7A6, SMARCA5, SMCR8, SMIM14, SMIM15, SMIM17, SMIM30, SMTNL1, SMU1, SMYD3, SNAP29, SNAPC2, SNRPA1, SNRPB2, SNRPD1, SNRPN, SNX17, SNX2,
SNX24, SNX3, SNX30, SNX8, SOAT1, SOCS6, SOS2, SOWAHC, SOX10, SPCS2, SPINT1, SPRYD4, SPTLC1, SPTY2D1, SQSTM1, SRI, SRP14, SRRM1, SRXN1, SSTR5, SSU72, ST13, ST7, ST7L, STAM2,
STAT5B, STK4, STOM, STOX2, STX12, STX3, STXBP1, SUCO, SULT4A1, SUN1, SUPV3L1, SURF2, SV2C, SWT1, SYNGR1, SYPL1, SYTL2, SYVN1, TAF13, TAF4B, TAMM41, TARBP1, TBC1D12, TBC1D2, TBC1D9,
TBCA, TBCD, TCEAL8, TCEANC2, TDG, TES, TET3, TEX10, TFPI2, TFRC, TGS1, THBS2, THOC1, THOC3, THSD7A, THUMPD1, THYN1, TIMM29, TIMM8B, TLCD3A, TLDC2, TLE4, TM9SF3, TM9SF4, TMA16,
TMA7, TMEFF1, TMEM123, TMEM129, TMEM131L, TMEM132E, TMEM170B, TMEM179, TMEM181, TMEM183A, TMEM192, TMEM214, TMEM248, TMEM256, TMEM41B, TMEM50A, TMEM50B, TMEM62, TMEM63B, TMEM70, TMEM87B, TMEM9B, TMOD2, TMOD3, TMPPE,
TMSB4X, TMX1, TNC, TNFRSF10B, TNFRSF11B, TNFRSF21, TNRC6A, TNS3, TOB2, TOGARAM1, TOLLIP, TOM1, TOMM20, TOMM70, TOP1, TOPORS, TOR1AIP2, TP53INP1, TPD52, TPP1, TPP2, TPRKB, TRAF3, TRAK2, TRIAP1,
TRPT1, TRPV2, TRUB2, TSC1, TSG101, TSNAX, TTBK2, TTC1, TTC12, TTC13, TTC17, TTC19, TTC27, TTC7B, TXNDC9, TXNL1, UAP1, UBA6, UBAP1, UBE2I, UBE2K, UBE2L3, UBE2N, UBE3B, UBE3C,
UBFD1, UBR7, UBXN6, UCHL1, UCHL5, UFSP1, UGCG, UHMK1, UQCRC2, UQCRFS1, UQCRH, URB1, USP12, USP14, USP19, USP28, USP30, USP43, USP47, USP48, USP7, UTP11, UTP15, UTP20, UTS2B,
VAC14, VAMP3, VAPA, VAV3, VBP1, VCL, VCP, VDAC3, VMAC, VPS18, VPS26A, VPS29, VPS33A, VPS4B, VRK1, VWC2, WASHC2C, WASHC5, WBP2, WDR12, WDR33, WDR37, WDR47, WDR62, WDR77,
WDR81, WHAMM, WIPI2, WNT11, WNT5A, XDH, XK, XTBD1, YARS2, YKT6, YTHDF2, YWHAB, YWHAZ, ZBED4, ZBTB16, ZBTB39, ZBTB40, ZBTB43, ZC3H10, ZC3H12C, ZC3H13, ZC3HC1, ZDBF2, ZDHHC24, ZFAND2A,
ZFP90, ZMPSTE24, ZNF142, ZNF251, ZNF346, ZNF365, ZNRF2, ZSWIM7, ZWINT

Decreased expression (1077):
A4GALT, ABAT, ABCC5, ABCD1, ABHD17C, ABL1, ABLIM1, ACADS, ACADSB, ACAN, ACY3, ADAM12, ADAM23, ADAM33, ADAMTS1, ADAMTS14, ADAMTS5, ADAMTSL1, ADAMTSL4, ADCY1, ADGRA2, ADGRL1, ADH7, ADK, ADM,
ADM2, ADRA1D, AFAP1L2, AFF3, AGAP1, AGO1, AHCYL1, AHDC1, AHNAK, AHR, AHRR, AHSG, AIFM2, AK5, AKNA, AKT2, ALDH18A1, ALDH1L2, ALDH3B1, ALG14, ALPK1, ALPL, ALS2CL, AMOTL1, AMPD2,
ANAPC5, ANGPT2, ANK2, ANK3, ANKRD33, ANKRD50, ANO10, ANTXR2, AOC3, AOX1, AP2A2, APH1B, APOL6, ARAP1, ARHGAP21, ARHGAP29, ARHGAP33, ARHGAP6, ARHGEF10L, ARHGEF19, ARHGEF2, ARHGEF5, ARID1A, ARID5A, ARIH1,
ARL14EP, ARL14EPL, ARMCX2, ARNT, ARNT2, ARRB1, ARSI, ARSJ, ARVCF, ASAP1, ASNS, ASPH, ASPM, ATF3, ATF4, ATF5, ATG16L2, ATP1B3, ATP2B4, ATP5F1E, ATP8B4, ATXN1, AUTS2, AVPR1A, AXIN2,
B3GALT6, B3GLCT, B3GNT9, B4GALT4, BACE1, BAIAP2, BARX1, BBS1, BCAT1, BCL3, BCL9, BCL9L, BGN, BICRA, BIRC7, BLTP3A, BMAL2, BMP2K, BMPER, BNIP3, BSCL2, C10orf143, C16orf54, C1orf198, C1orf21,
C1QTNF1, C8orf58, CA5B, CA6, CACNA1A, CACNA1B, CACNA1C, CACNA1G, CACNA1H, CACNB3, CACNG7, CALCRL, CAMKK2, CAND2, CAPN5, CARD10, CARM1, CARNMT1, CARS1, CASS4, CAV1, CAV2, CCDC163, CCDC188, CCN5,
CCNA2, CCND1, CCND2, CCNY, CD109, CD248, CD276, CD38, CD9, CD99L2, CDC16, CDC42EP1, CDC42EP2, CDC42EP3, CDH13, CDH8, CDK17, CDK5RAP2, CDKN2B, CDKN2C, CDSN, CEBPA, CEBPD, CEBPG, CEMIP,
CENPF, CEP128, CEP164, CFAP91, CGNL1, CHAC1, CHD3, CHD6, CHN2, CHRD, CHST15, CIC, CIMAP1C, CISH, CKAP2L, CLINT1, CLSTN1, CMKLR1, CNIH1, CNKSR3, CNTNAP1, COG4, COG7, COL11A1, COL12A1,
COL18A1, COL1A1, COL1A2, COL27A1, COL4A5, COL4A6, COL6A1, COL6A2, COL6A3, COPA, COPG1, COPZ2, CP, CPA3, CPE, CPEB4, CPPED1, CPQ, CPXM1, CPXM2, CRABP2, CREB3L1, CRY2, CRYAB, CSAD,
CTDSP2, CTDSPL, CTH, CTHRC1, CTIF, CTNNA2, CTPS2, CTXND1, CXXC1, CXXC5, CYB5R1, CYGB, CYLD, CYP1B1, CYP20A1, DACH2, DACT3, DAG1, DAGLA, DALRD3, DAP, DARS2, DBP, DCAF8, DCBLD2,
DDAH2, DDIT4, DDX17, DDX39B, DDX5, DDX6, DENND2A, DENND2D, DENND6B, DERL1, DGKA, DGUOK, DHRS3, DHX33, DHX57, DKK2, DKK3, DLC1, DLG3, DLK1, DMPK, DNASE1L2, DNM1, DOCK6, DPPA2,
DROSHA, DTX3, DYNC1LI2, DYSF, ECRG4, ECT2, EFEMP1, EFNA3, EFS, EGR1, EGR3, EHD2, EHMT2, EIF3I, EMP1, EMP2, EP400, EPB41L2, EPDR1, EPHB2, EPHB3, EPHB4, EPHX1, EPN2, EPRS1,
EPS8, ERGIC1, ERGIC2, ERLN, ETF1, ETS2, EVI5, EVI5L, EXOC3, FAM114A1, FAM13C, FAM168A, FAM168B, FAM171A2, FAM20B, FAM43A, FAM53B, FARP1, FBH1, FBLN5, FBN1, FBXL16, FBXO4, FBXW4, FECH,
FER1L5, FGF10, FGF16, FGF18, FGF23, FHOD1, FIBP, FKBP14, FKBP9, FLRT2, FMOD, FNBP1L, FOCAD, FOXP1, FST, FUBP1, FUNDC1, FUNDC2, FYCO1, FZD1, FZD2, FZD5, FZD8, GABBR1, GADD45A,
GAL3ST4, GAN, GARNL3, GAS6, GCKR, GDA, GDPD3, GGCX, GGN, GHITM, GLCE, GLI2, GLI3, GLIS2, GLT8D2, GMEB2, GMNN, GNAI1, GNAO1, GNAS, GNG12, GORAB, GPC4, GPC6, GPHRA,
GPR153, GPR15LG, GPT2, GPX3, GPX7, GRAMD1B, GRB10, GRIK5, GSTT1, GTF2A2, GTPBP2, H1-0, H2AZ2, HACD4, HDAC7, HEATR5A, HEG1, HELB, HELZ, HEXD, HIBADH, HIP1, HIVEP1, HJURP, HLCS,
HNRNPDL, HNRNPH1, HNRNPR, HNRNPUL1, HOXC8, HOXD8, HR, HS6ST1, HS6ST2, HSD3B7, HSPB2, HSPG2, HSPH1, HTRA1, IARS1, ICE1, IER2, IFT122, IFT140, IFT172, IFT52, IFT80, IGF2BP3, IGFBP2, IGFBP6,
IGSF3, IKBKE, IKBKG, IKZF2, IKZF4, IL11RA, IL15RA, IL17RC, IL1R1, IL36R, ILDR2, INPP1, INPP5B, INPP5F, INSYN1, IQGAP3, IQSEC1, IQSEC2, IRS1, ISLR, ISLR2, ITGA10, ITGA11, ITGA8, ITPK1,
ITPRID2, IVD, JAK1, JAM2, JPT2, KANK1, KATNIP, KCND1, KCNJ15, KCNJ8, KCP, KCTD15, KDM3B, KDM5C, KDM6B, KIAA0232, KIAA0319L, KIAA1217, KIAA1671, KIF13B, KIF21B, KIF26B, KLF10, KLF3, KLF4,
KLF5, KLF9, KLHL29, KMT2D, KNL1, KPNA4, KPTN, KSR1, LAMA5, LAMC1, LCLAT1, LDLRAP1, LGALS9, LGALSL, LHB, LIMCH1, LINS1, LIX1L, LMAN2L, LOX, LOXL1, LOXL4, LPAR6, LPCAT3, LRFN1,
LRP1, LRP4, LRRC8C, LRRN4CL, LSP1, LTBP3, LTBP4, LXN, LYST, MACF1, MAGED1, MAGED2, MAGI3, MAML2, MAML3, MAMLD1, MAN2A2, MAN2C1, MAP1A, MAP1B, MAP3K12, MAP3K14, MAPK8IP3, MAPKAP1, MAT2A,
MAX, MBNL1, MBNL2, MBNL3, MBTPS1, MCC, MCF2L, MDC1, MECP2, MED12, MED13L, MED15, MED21, MEGF6, METTL23, METTL9, MFAP5, MGP, MICALL2, MICU1, MID2, MIDEAS, MINDY1, MKI67, MLEC,
MLLT3, MLXIP, MMAB, MMP19, MMP28, MMUT, MNMIP1, MPDZ, MPG, MPPED2, MRGPRF, MSI2, MSL3, MST1R, MTA1, MTHFD1L, MTHFD2, MTMR10, MTMR11, MTMR6, MTOR, MTSS1, MTSS2, MXD4, MXRA8,
MYH10, MYO1B, MYO7A, MYOF, MYOM1, NAAA, NAB1, NACAD, NAPRT, NBAS, NCOA1, NCOA4, NCOA6, NCOR1, NDRG1, NDRG2, NDRG4, NEDD9, NEK9, NF2, NFATC4, NFIC, NFIX, NFYC, NGEF,
NHSL1, NHSL3, NIBAN1, NID2, NISCH, NKAIN4, NKD1, NLRC3, NOG, NOTCH1, NOTCH2, NOTCH3, NPAS2, NPB, NPHP3, NPR3, NPTXR, NR1D1, NR1H3, NR2F2, NR3C1, NRBP2, NRTN, NSMCE4A, NT5DC2,
NTAQ1, NTN1, NUDT13, NUP188, NUPR1, NXPH4, NYNRIN, OAF, OAT, OAZ1, OLFML2B, OSMR, OXR1, OXSR1, P2RX3, P3H2, P4HA1, P4HA3, PAIP1, PAK1, PAK3, PARVA, PAXIP1, PCCA, PCDHA6,
PCDHAC2, PCDHGB1, PCDHGC5, PCED1A, PCGF2, PCGF5, PCK2, PCNX1, PCOLCE, PCSK6, PDE1A, PDE8B, PDGFRB, PDIA3, PDK1, PDLIM4, PDZD2, PDZD4, PEAK1, PEAR1, PER1, PERP, PEX19, PEX6, PGAP2,
PGGHG, PGM1, PHF10, PHKA1, PHLDB2, PHLPP1, PHYHD1, PIAS3, PIEZO2, PKD1, PKD2, PKIA, PLAGL2, PLAT, PLCD1, PLEKHA2, PLEKHA4, PLEKHG6, PLEKHH2, PLIN3, PLPP3, PLSCR3, PLXNA3, PLXNA4, PLXNB2,
PLXNC1, PMP22, POLA1, POLE4, POLR3GL, POMT1, POU6F1, PPFIA1, PPM1A, PPP1R9B, PPP2R5C, PPP6R2, PPP6R3, PRAG1, PRDM11, PRELP, PREX2, PRIM1, PRKCA, PRM1, PRNP, PRPF40B, PRPH, PRRC1, PRRG1,
PRRX2, PRUNE2, PSAT1, PSD, PSD3, PSD4, PSKH1, PSPH, PSTPIP1, PTER, PTGES, PTGFRN, PTGS1, PTH1R, PTK2B, PTMS, PTOV1, PTP4A2, PTPN13, PTPN14, PTPN21, PTPRF, PTPRS, PTX3, PXK,
PXMP4, PYCR1, PYROXD2, R3HDM1, R3HDM2, RAB37, RAB3D, RAB3IL1, RAB40B, RAB7B, RAD23B, RADIL, RAP2A, RAPGEF3, RARRES1, RASGEF1B, RASSF2, RASSF5, RBFOX2, RBM4, RBP1, RCAN2, RCBTB2, RCCD1, REN,
RERE, RET, RFC2, RFX1, RGL1, RHBDL3, RHOBTB1, RHOJ, RIPOR2, RIPOR3, RNPEPL1, RPE, RPL12, RPL22L1, RPS6KB1, RSPO1, RSPO2, RTN4RL1, RTN4RL2, S100A16, S1PR3, SACK1A, SAMD14, SAMD5, SAR1A,
SARDH, SASH1, SATB1, SATB2, SBF2, SCAP, SCP2, SCRN3, SDHAF2, SEC14L1, SEC16B, SEC24D, SEC31A, SEC31B, SECISBP2L, SELENON, SEMA3B, SEMA3F, SEMA4G, SEPHS1, SEPTIN5, SEPTIN6, SEPTIN8, SERF1B, SERINC2,
SERPINF1, SERPING1, SFI1, SGCD, SGSM2, SH2B3, SH2D4A, SH2D6, SH3BP4, SH3BP5, SH3D19, SH3PXD2A, SHISA4, SIK1, SIK3, SIPA1L1, SIRPA, SIX1, SKI, SLC18B1, SLC1A4, SLC1A5, SLC25A12, SLC25A42, SLC27A3,
SLC29A1, SLC30A4, SLC31A1, SLC38A10, SLC39A9, SLC43A3, SLC44A2, SLC4A3, SLC5A7, SLC6A9, SLC7A5, SLC9A1, SLC9A8, SLCO2A1, SLIT2, SLTM, SMAD3, SMAP2, SMARCAL1, SMARCC2, SMG7, SMIM1, SMIM19, SMPD1, SMURF2,
SNAPC1, SNED1, SNTB2, SNX18, SNX19, SNX27, SNX32, SNX4, SOCS3, SOCS5, SORBS3, SORCS2, SOX9, SPACA6, SPARCL1, SPEF1, SPEG, SPIDR, SPON2, SPRY1, SPTA1, SPTBN1, SQOR, SRGAP3, SRP19,
SRP72, SRPK3, SRPX, SRSF3, SRSF6, SSBP3, SSC5D, ST3GAL1, ST3GAL4, ST3GAL5, ST6GALNAC6, STARD5, STARD9, STAU1, STEAP2, STN1, STT3B, STX2, SULF1, SUSD2, SVEP1, SVIL, SYCE1L, SYNE3, SYNGAP1,
SYNPO, SYT13, SZT2, TAB2, TANC2, TANGO2, TBC1D22B, TBC1D2B, TBC1D31, TBC1D9B, TBL1XR1, TBXA2R, TCAF1, TCF12, TCF20, TCF7L1, TCF7L2, TCFL5, TEAD2, TEAD3, TELO2, TENT2, TENT5B, TEP1, TEX22,
TGFBR3L, THADA, THAP2, THBD, THBS3, THRA, THSD4, TIAM1, TIAM2, TICAM1, TIMP2, TIMP3, TIPRL, TK2, TLCD2, TLE2, TMED10, TMEFF2, TMEM119, TMEM127, TMEM131, TMEM156, TMEM164, TMEM176A, TMEM200B,
TMEM45A, TMEM47, TMEM53, TMEM63A, TMTC1, TMTC4, TNFSF15, TNIP2, TNKS, TNS2, TNXB, TOM1L2, TOP3B, TP53I13, TPCN2, TRABD2B, TRAPPC12, TRERF1, TRIB3, TRIM16, TRIM2, TRIM24, TRIM46, TRIM66, TRO,
TSC22D2, TSC22D3, TSHZ2, TSPAN11, TSPAN17, TSPAN5, TSPYL4, TTC21B, TTLL7, TTYH3, TWIST1, TXNIP, UBAP2L, UBE2D2, UBE2E2, UBE2H, UBN1, UGGT1, UPK3B, USF3, USP1, USP13, USP40, UTRN, VASN,
VCAM1, VDR, VEZF1, VGLL3, VILL, VLDLR, VPS39, VPS8, WDFY2, WDR41, WDR89, WIPF1, WIPF2, WIPI1, WNK1, WNT3, WWTR1, XPOT, XYLT2, YLPM1, YPEL3, YPEL4, YPEL5, ZBTB12, ZBTB34,
ZC2HC1A, ZCCHC14, ZCCHC24, ZEB1, ZFAND1, ZFHX2, ZFHX3, ZFP36L2, ZFP57, ZFR2, ZGRF1, ZMYM3, ZMYND8, ZNF25, ZNF384, ZNF414, ZNF438, ZNF462, ZNF467, ZNF503, ZNF516, ZNF518B, ZNF608, ZNF664, ZNF692,
ZNRF3, ZYG11A

Study: GSE179880
Link: https://rummageo.com/term-search?q=GSE179880
